CPC006 NCIH596 6H-pnu 74654-80.0
Homo sapiens, Enrichr library LINCS L1000 Chem Pert

Set type: genes differentially expressed after treatment with a drug or compound
Resource: https://clue.io/

Up-regulated or higher (96):
- HEATR1 (HEAT repeat containing 1)
- LOC100508797
- ASRGL1 (asparaginase and isoaspartyl peptidase 1)
- SIKE1 (suppressor of IKBKE 1)
- PLS3 (plastin 3)
- SRPK3 (SRSF protein kinase 3)
- PPP3R1 (protein phosphatase 3 regulatory subunit B, alpha)
- SRGN (serglycin)
- UBQLN2 (ubiquilin 2)
- PLXNB1 (plexin B1)
- ENTREP3 (endosomal transmembrane epsin interactor 3)
- ADH5 (alcohol dehydrogenase 5 (class III), chi polypeptide)
- GRIK1 (glutamate ionotropic receptor kainate type subunit 1)
- LAMC3 (laminin subunit gamma 3)
- SLC22A1 (solute carrier family 22 member 1)
- RPL18 (ribosomal protein L18)
- BCL6 (BCL6 transcription repressor)
- HOMER2 (homer scaffold protein 2)
- AOX1 (aldehyde oxidase 1)
- FUBP1 (far upstream element binding protein 1)
- RNASEH2A (ribonuclease H2 subunit A)
- RIMS2 (regulating synaptic membrane exocytosis 2)
- HNRNPH2 (heterogeneous nuclear ribonucleoprotein H2)
- GTF2E2 (general transcription factor IIE subunit 2)
- WDR26 (WD repeat domain 26)
- PPP1R14B (protein phosphatase 1 regulatory inhibitor subunit 14B)
- PWP1 (PWP1 homolog, endonuclein)
- C5 (complement C5)
- DMWD (DM1 locus, WD repeat containing)
- C2CD5 (C2 calcium dependent domain containing 5)
- ERG (ETS transcription factor ERG)
- BTBD3 (BTB domain containing 3)
- RFPL2 (ret finger protein like 2)
- EIF1AX (eukaryotic translation initiation factor 1A X-linked)
- INTS9 (integrator complex subunit 9)
- POP5 (POP5 ribonuclease P/MRP subunit)
- ERC2 (ELKS/RAB6-interacting/CAST family member 2)
- SLC38A6 (solute carrier family 38 member 6)
- ADCYAP1 (adenylate cyclase activating polypeptide 1)
- BHLHE40 (basic helix-loop-helix family member e40)
- ATP2B2 (ATPase plasma membrane Ca2+ transporting 2)
- AURKA (aurora kinase A)
- GAR1 (GAR1 ribonucleoprotein)
- SSTR3 (somatostatin receptor 3)
- CAPG (capping actin protein, gelsolin like)
- WASHC3 (WASH complex subunit 3)
- LIMCH1 (LIM and calponin homology domains 1)
- ENDOU (endonuclease, poly(U) specific)
- CPN2 (carboxypeptidase N subunit 2)
- FRS2 (fibroblast growth factor receptor substrate 2)
- ZNF839 (zinc finger protein 839)
- RERGL (RERG like)
- SPN (sialophorin)
- CYP2E1 (cytochrome P450 family 2 subfamily E member 1)
- NPC1 (NPC intracellular cholesterol transporter 1)
- STX1A (syntaxin 1A)
- DNTTIP2 (deoxynucleotidyltransferase terminal interacting protein 2)
- MNAT1 (MNAT1 component of CDK activating kinase)
- PLP1 (proteolipid protein 1)
- PTPRC (protein tyrosine phosphatase receptor type C)
- LILRA6 (leukocyte immunoglobulin like receptor A6)
- PLXDC1 (plexin domain containing 1)
- BMP10 (bone morphogenetic protein 10)
- SYTL2 (synaptotagmin like 2)
- TRIM13 (tripartite motif containing 13)
- ACSF2 (acyl-CoA synthetase family member 2)
- SLC29A1 (solute carrier family 29 member 1 (Augustine blood group))
- LDLRAP1 (low density lipoprotein receptor adaptor protein 1)
- KATNA1 (katanin catalytic subunit A1)
- GZMK (granzyme K)
- ABCD3 (ATP binding cassette subfamily D member 3)
- RFX1 (regulatory factor X1)
- CDK16 (cyclin dependent kinase 16)
- SPPL2B (signal peptide peptidase like 2B)
- KIF22 (kinesin family member 22)
- DDB2 (damage specific DNA binding protein 2)
- HDAC6 (histone deacetylase 6)
- XK (X-linked Kx blood group antigen, Kell and VPS13A binding protein)
- PLSCR4 (phospholipid scramblase 4)
- DENR (density regulated re-initiation and release factor)
- SQLE (squalene epoxidase)
- UBR7 (ubiquitin protein ligase E3 component n-recognin 7)
- TCERG1 (transcription elongation regulator 1)
- SEC63 (SEC63 protein translocation regulator)
- SLC30A10 (solute carrier family 30 member 10)
- PLSCR2 (phospholipid scramblase 2)
- TCF20 (transcription factor 20)
- C1orf35 (chromosome 1 open reading frame 35)
- PLXNA1 (plexin A1)
- ITGA2B (integrin subunit alpha 2b)
- FBXO9 (F-box protein 9)
- TIMELESS (timeless circadian regulator)
- CCL25 (C-C motif chemokine ligand 25)
- PLVAP (plasmalemma vesicle associated protein)
- CCDC81 (coiled-coil domain containing 81)
- POLR2I (RNA polymerase II subunit I)

Down-regulated or lower (51):
ACAT2, ADAMTS8, AMDHD2, ARHGEF17, ATP6V0A1, ATP8A1, B9D2, BMP15, C11orf71, CALM1, CAPN1, CCDC59, CD40, CDC14B, CEP164, CHD8, COPS7B, CYP2A7, DLEC1, ENPP1, FAM182B, FOXJ3, GM2A, HLA-DRA, HNRNPR,
IFT81, IGFBP1, IL22RA1, ITGB5, MFNG, MTERF3, NCAPD2, PLK1, PRAMEF11, PRCP, PRDM10, PRDM16, RPIA, ST8SIA3, TCF12, TMEM230, TNFRSF21, TNFRSF4, ZNF821, ZNF83, ZNF862, ZNF91, ZWILCH, ZWINT, ZXDB,
ZXDC
